Organism: Homo sapiens
Source: DSigDB
Evidence: expression signature from Connectivity Map microarrays

Up in MCF7 cells (2):
- CYP1A1 (cytochrome P450 family 1 subfamily A member 1)
- CYP1B1 (cytochrome P450 family 1 subfamily B member 1)

Compound: 5152487
